Organism: Homo sapiens
Source: Enrichr library LINCS L1000 Chem Pert
Set type: genes differentially expressed after treatment with a drug or compound
Resource: https://clue.io/

Up-regulated or higher (92):
- AASS (aminoadipate-semialdehyde synthase)
- ABAT (4-aminobutyrate aminotransferase)
- ABHD2 (abhydrolase domain containing 2, acylglycerol lipase)
- ABHD5 (abhydrolase domain containing 5, lysophosphatidic acid acyltransferase)
- ABR (ABR activator of RhoGEF and GTPase)
- ADCY2 (adenylate cyclase 2)
- ADD3 (adducin 3)
- AFF1 (ALF transcription elongation factor 1)
- AHR (aryl hydrocarbon receptor)
- AKR1C2 (aldo-keto reductase family 1 member C2)
- AMACR (alpha-methylacyl-CoA racemase)
- AMOT (angiomotin)
- AP2S1 (adaptor related protein complex 2 subunit sigma 1)
- APOE (apolipoprotein E)
- ARFIP2 (ARF interacting protein 2)
- ARHGAP25 (Rho GTPase activating protein 25)
- ARL4A (ARF like GTPase 4A)
- ARMC1 (armadillo repeat containing 1)
- ASPN (asporin)
- ATP6V0B (ATPase H+ transporting V0 subunit b)
- AUP1 (AUP1 lipid droplet regulating VLDL assembly factor)
- BMP15 (bone morphogenetic protein 15)
- BRD3OS (BRD3 opposite strand)
- BTF3P11 (basic transcription factor 3 pseudogene 11)
- C11orf71 (chromosome 11 open reading frame 71)
- C1orf116 (chromosome 1 open reading frame 116)
- CALY (calcyon neuron specific vesicular protein)
- CAP2 (cyclase associated actin cytoskeleton regulatory protein 2)
- CCDC6 (coiled-coil domain containing 6)
- CCL25 (C-C motif chemokine ligand 25)
- CCND2 (cyclin D2)
- CD40 (CD40 molecule)
- CDHR1 (cadherin related family member 1)
- CEP104 (centrosomal protein 104)
- CEP76 (centrosomal protein 76)
- CEP97 (centrosomal protein 97)
- CHD5 (chromodomain helicase DNA binding protein 5)
- CHMP4A (charged multivesicular body protein 4A)
- CYP2E1 (cytochrome P450 family 2 subfamily E member 1)
- DDB2 (damage specific DNA binding protein 2)
- DLGAP2 (DLG associated protein 2)
- DNAJC9 (DnaJ heat shock protein family (Hsp40) member C9)
- DR1 (down-regulator of transcription 1)
- EDA (ectodysplasin A)
- ELF5 (E74 like ETS transcription factor 5)
- ERLIN1 (ER lipid raft associated 1)
- ETV2 (ETS variant transcription factor 2)
- FOXC2 (forkhead box C2)
- FUT1 (fucosyltransferase 1 (H blood group))
- GHR (growth hormone receptor)
- GNL3L (G protein nucleolar 3 like)
- H2BC4 (H2B clustered histone 4)
- HDC (histidine decarboxylase)
- HHLA1 (HHLA1 neighbor of OC90)
- HNRNPM (heterogeneous nuclear ribonucleoprotein M)
- HSD17B11 (hydroxysteroid 17-beta dehydrogenase 11)
- IGHM (immunoglobulin heavy constant mu)
- INF2 (inverted formin 2)
- ING1 (inhibitor of growth family member 1)
- ITIH4 (inter-alpha-trypsin inhibitor heavy chain 4)
- MAP3K7 (mitogen-activated protein kinase kinase kinase 7)
- MELK (maternal embryonic leucine zipper kinase)
- MOCS2 (molybdenum cofactor synthesis 2)
- MTCL1 (microtubule crosslinking factor 1)
- NR0B1 (nuclear receptor subfamily 0 group B member 1)
- NR0B2 (nuclear receptor subfamily 0 group B member 2)
- ODR4 (odr-4 GPCR localization factor homolog)
- P4HA2 (prolyl 4-hydroxylase subunit alpha 2)
- PDYN (prodynorphin)
- PLA2G15 (phospholipase A2 group XV)
- PMM2 (phosphomannomutase 2)
- PRCP (prolylcarboxypeptidase)
- PSMD4 (proteasome 26S subunit ubiquitin receptor, non-ATPase 4)
- PTK2B (protein tyrosine kinase 2 beta)
- RAD9A (RAD9 checkpoint clamp component A)
- RNMT (RNA guanine-7 methyltransferase)
- SLC27A3 (solute carrier family 27 member 3)
- SMC1A (structural maintenance of chromosomes 1A)
- SYNGR3 (synaptogyrin 3)
- TAF1A (TATA-box binding protein associated factor, RNA polymerase I subunit A)
- TCERG1 (transcription elongation regulator 1)
- TJAP1 (tight junction associated protein 1)
- TM2D3 (TM2 domain containing 3)
- TRAM2 (translocation associated membrane protein 2)
- TRAPPC3 (trafficking protein particle complex subunit 3)
- UBQLN2 (ubiquilin 2)
- XK (X-linked Kx blood group antigen, Kell and VPS13A binding protein)
- XPNPEP2 (X-prolyl aminopeptidase 2)
- ZNF10 (zinc finger protein 10)
- ZNF821 (zinc finger protein 821)
- ZNF83 (zinc finger protein 83)
- ZNF862 (zinc finger protein 862)

Down-regulated or lower (127):
ACKR4, ADAMTS2, ADCY2, ADD3, ADRA2B, ALOX5AP, ANKRA2, APOC4, ARHGAP33, ASCL1, ASF1B, ASGR2, ATP2B2, ATP6V0A1, ATP6V0E1, ATP8B2, ATXN10, BAZ1B, BCKDHB, BCL7A, BCLAF1, BEND5, BICD2, BIN3, BMP3,
BRIX1, CACNB1, CAD, CAPRIN1, CCHCR1, CDC14B, CDC42BPA, CEACAM5, CLEC7A, CNPPD1, COL10A1, COPZ1, CPNE6, CPOX, CPS1, CPSF7, CRB1, CSPG4, CTNNA1, CYP3A43, DDR2, DHRS12, DLD, DPF2, DSN1,
EBP, ECPAS, EFCAB11, EIF2B3, EIF5A, ENPP1, EPAS1, ETF1, EYA2, EZR, FAM149B1, FAM53B, FGFR3, FKBP1A, FOXG1, FRMPD4, FZD7, GABPB1, GCAT, GCLC, GPLD1, GYG2, H2AC16, HBB, HES1,
HNRNPL, HOXD3, HRH3, HSPA1A, HSPG2, ID4, IDH2, IGF1R, ITCH, KCNN2, KIAA0319L, LINC00574, MIF, NALF2, NDUFS3, NOP14-AS1, NPAS2, NPEPL1, NPRL2, NPRL3, NQO2, NRF1, NRG1, NRXN2, P2RY14,
P2RY2, PEBP1, PHC1, PIGB, PKLR, POU4F3, RADX, REEP4, RPA1, RPL23AP7, RREB1, SHC1, SKP1, STAMBP, STK25, SYNRG, TCF12, TDRD3, TMEM94, WDR83OS, ZNF783, ZNF787, ZNF79, ZNHIT2, ZNHIT3,
ZNHIT6, ZSCAN18

Gene list: CPC007 A375 24H-t5247673-10.0
